Set: GSE233679 6 V 0 NICOTINAMIDE HUMAN (part 2 of 2)
Species: Homo sapiens
Database: Enrichr library RummaGEO DrugPerturbations 2025
Study: GSE233679
Set type: genes differentially expressed after treatment with a drug or compound
Resource: https://rummageo.com/

Down-regulated or lower, continued:
ACSL1, ESPL1, IFI35, TTLL12, NUP37, URM1, ROGDI, PLAAT3, RABGGTB, UNC13D, HSPB1, NPTX2, EHHADH, EML4, TPM1, CCAR1, PSMD14, RPN2, CTNNBL1, PIP4K2C, CALD1, RTCB, SLC39A14, U2AF2, SLC25A5,
PYROXD2, CSF1, SIRPA, KLF4, ISG15, EFR3A, SFT2D2, GATA6, FBXL18, MGAM, PSMD6, DHRS9, ZBTB2, NAV1, RECQL4, SHOX2, ZMPSTE24, GRIA3, SVEP1, HIRIP3, TMPO, PSMG1, MYL6, STK26, PTBP1,
CTDSPL2, MTMR2, CD274, PKP2, POTEF, CLCN5, VAPA, CARD11, CDC6, SERPINF1, SERPINE1, MTHFD1, FASTKD2, ERO1A, SETD6, TMEM164, RPL22L1, HSP90AB1, IFI44L, STK38L, POLR3G, RAC2, FKBP3, ARNT2, UBE2C,
GTF2I, BZW1, MAP4K3, RIMOC1, PPP1R14B, DOCK5, VASP, SS18, HYLS1, TAGLN, IL1A, PNKD, CHST3, B3GNT5, TNIK, GTSE1, SERBP1, JADE1, MDC1, ERBB4, URB1, SCG2, SSR1, PGAM4, VSTM2L,
FARSB, CNPY2, EXT2, DAAM1, SEC61G, SGPP2, CAPZB, MYH8, NCAPD2, ENC1, PIP5K1C, TUFM, CORO2A, ANLN, PARP9, FOSL2, IKZF2, HELZ2, IFIT5, MRFAP1, NCAM2, TEAD1, MX1, C9orf85, SH2D4A,
RAB33B, HSPA13, STK39, BMPR1A, MTMR6, CMKLR2, JAM3, PRICKLE1, FEN1, PSMC2, ZBTB38, SYNCRIP, FERMT2, EEF1D, DTX3L, SULT1A1, EXOSC8, CAPRIN2, POLR3B, SUPT6H, PMVK, RRP36, TRIM62, NONO, CEBPZ,
ARF4, CENPS-CORT, RPS6KA2, SSC5D, HERC6, PLXDC2, TICRR, PSMA6, PFAS, SRF, CDC123, FAM120B, PLEKHG3, POLR1E, PLA2G4A, GATA4, ZDHHC20, MARCHF5, IKBKE, NPPC, MYD88, ANGPT1, RANBP2, NUDT16, UTP15,
TCEAL1, FIBP, PTGS2, ARHGAP35, DNAJC8, RBM26, SLC16A9, CLIC3, SHOC2, INCENP, MICAL2, BABAM2, LEO1, NUTF2, NSG1, DCUN1D4, NRM, CCAR2, KIFC1, TRIM8, EVI5, NECTIN3, PWP1, LIAS, TGFB2,
CARMIL1, RPGRIP1L, RUNX1, COL5A2, TM9SF3, ATP2A3, MCM7, COL1A2, SIX2, SLC19A2, MEF2A, SKA2, MYADM, NYNRIN, RPL8, DEPDC1, FUT8, MATN2, DDX49, EPSTI1, CLSPN, ZNF75A, ILF3, COPS3, ANP32B,
PAPSS2, SF1, PES1, NAA15, HSPH1, COPG2, POLR2B, ZDHHC6, ECD, RPS6KB2, NEMP2, PSMD13, HEATR1, TRIM61, CCT6A, ZNG1A, PAICS, CTPS1, IGF1R, CENPE, GTPBP4, ECT2, CDK1, SKA3, PSMC4,
NT5C3B, SRP54, NASP, CMPK2, PABPC1L, PTER, PTK7, NDC80, SEPHS2, NREP, DEK, TRA2B, SLC2A6, CCNYL1, ASL, EIF3M, PNPO, ARHGAP10, PCNX3, ZNF107, PPP1CA, NOC2L, PLPP4, MYH2, DNAJC5,
USP32, ZNF362, CCNA2, ZNF429, IFRD2, NCBP1, ETF1, EIF4G1, CEP55, COLGALT1, NCAPG2, PRC1, AGA, PARP1, TPP2, ALDH1A2, KHDRBS1, SMARCA5, ADAM12, DPF1, NFATC3, RBM14-RBM4, PGK1, EPHB2, SLC25A12,
SCRN3, ANPEP, HCCS, MAN2A1, HHIP, SAMHD1, DDX47, LRP12, LMLN, SLFN12, WT1, BHLHE40, SUV39H2, RB1, BRCC3, MTDH, BUD31, LIN54, HMGA2, RPS9, C6orf62, MAD2L1, SLC19A1, BCCIP, NUP50,
IGFBP7, RAD18, MMP2, TNS1, SIVA1, DNAJC12, PPP3CA, IL6, PEG10, G3BP1, GPHN, NUP153, PRR15, TRDMT1, ECHDC1, FBLN5, KRT18, HIVEP3, SRRT, MINDY2, DERA, OBSL1, SIPA1L1, PI4K2A, PDLIM7,
MCM5, OASL, PTGIS, RBMS1, TRAM2, GATB, CHTOP, PAPOLA, TANC2, TRIP13, ACP2, VPS72, LAMC2, DDX39B, CDK12, S100A11, CCNF, FAM111B, TRIM28, SF3A3, CDK6, ANKRD44, CECR2, ARAP2, ADH5,
DOP1A, LSM5, SF3B1, TIAM1, SELENOF, SOAT1, EME1, DLGAP5, TARDBP, ARL6IP1, FOXN3, USP21, RAB30, RBM3, GLRX2, XRCC6, CCDC171, FZD8, MYRF, AFAP1, DIABLO, GLT8D2, TUBA1C, MDFI, C1QBP,
PSD4, USP1, MYH1, CEMIP2, GARS1, PIGG, IREB2, COG4, DNAJC15, EZH2, EID1, TADA3, TPM3, FILIP1L, PDAP1, ATP2C1, EIF3B, HELLS, CREB3L4, ANGPTL4, CLPTM1, PLAGL1, HHAT, GMFB, RPL7L1,
PRUNE2, MRPL52, TMX4, B3GLCT, LRP5, PKM, DAPK1, DDX39A, ADAR, DPYSL2, LPCAT3, KIF11, TBX20, FRS2, MYO18B, GNG12, PACS1, UNC5B, TBX18, NUP98, NAPSA, PSMB1, LMCD1, GGACT, DNM1L,
STIP1, NKAPD1, STC2, BABAM1, ARHGEF11, APEX1, WDR76, EXO1, ADISSP, S100A10, MRPL3, THRAP3, PCDH9, ZBTB16, TXNL4A, RBMX, LRP6, KHSRP, PSRC1, SNRPC, TMX2, MTBP, TMEM50A, THNSL2, CHAF1A,
ABAT, RANBP6, MCTS1, CKAP2L, XRN2, TOE1, LSM3, SLTM, DHX9, ELAVL1, ANKFY1, PSMB2, ENAH, GCNT1, TCTA, ANXA5, NEK2, P2RX5, NPIPA8, NUF2, IFITM1, ADGRL4, MCC, RPAP2, GNG10,
HNRNPM, GINS2, SLC1A3, IQGAP1, CAPZA1, RAB5IF, KIF1B, KCTD20, SEC61A1, RPL26L1, SERPINA2, MCMBP, NPM1, SH3BP4, FBXO5, EIF4H, RFC3, ZWILCH, B4GALT1, PCK2, PAPPA, KIF26B, DDIT4, ZNF703, GAREM1,
ATP5MC3, CDH11, NOL6, UBE2S, CCNC, RGS2, TOMM40, SNRPG, PSMA2, ZNF587B, LIMA1, NOL7, PSAT1, KIF20B, JDP2, LYPD1, MRPS9, AASDHPPT, PUF60, CAPRIN1, FBLN2, SSBP1, EGF, SAE1, CCT5,
IFT80, PBX1, MYBL2, WDHD1, CDCA5, PHLDB2, PYROXD1, LASP1, IFIT3, FOXG1, MGARP, YWHAB, NME1, NPPB, TRIM22, PPME1, SPOCK1, SUMF1, SNX5, PPIL1, SLC25A13, MYBBP1A, TMEM237, MUL1, SMARCD1,
GPATCH4, PRELID1, CD248, BUB1B, STK24, CCNB1, MRRF, COX20, EIF4EBP2, NBPF1, RPSA2, PROC, PSPH, HSP90AA1, HRNR, FAT4, HNRNPA2B1, LANCL2, CHAMP1, CFB, PSMD11, NGF, NARS1, SERINC1, MAP1LC3B,
ZWINT, MTFR2, C1R, SLC22A15, MLLT11, RPA3, IRAK3, HMGN1, CKS2, CERS6, BOP1, SEMA3D, GALNT15, SRSF6, ELOF1, TFPI2, GMPPB, PPP4R1, CCT2, PSMA7, P4HA3, TRIM21, CYP2S1, KRT7, DKC1,
EIF4G2, RBM8A, FAM3C, NUP62, FNBP1L, SGPL1, PICALM, FMNL3, CPA4, BCLAF1, TAF9B, NFIA, PCDH10, ARRDC3, UTP20, KIF14, RRS1, CEP295, HENMT1, PTTG1IP, SDC3, PPHLN1, TTYH2, SURF2, KLF6,
ZXDB, IL1R1, CTCF, DEPDC1B, LRRFIP1, PDPN, RPL23A, FBN2, MCM3, EIPR1, NUP133, WBP1L, PLEK2, ADRA1B, YLPM1, PSMD9, POLK, RNF150, KCNT2, YWHAZ, RBM23, FCF1, TEX2, SART3, CLN6,
TCAF1, SLIT2, ATP5PB, PRRX1, GLRX, U2AF1, OXCT1, ERBB2, TPM2, LFNG, RPL35, ADD3, TK1, TOMM22, GSTT2B, XRCC5, EXTL2, DPYSL4, FLRT2, RCC2, MAP2K4, HEPH, IFI16, SERPINE2, CFAP20,
NUP155, PKMYT1, TCF7L2, ATP13A3, LOXL3, NRAS, PURB, COL5A1, UGP2, FBXO9, XPO1, DIP2B, CLTC, PDLIM5, ANTXR1, ADCY8, ELOC, NTM, MTCH2, PITX2, MTG1, LAMP2, PRIM1, GOLM1, IPO4,
ALG11, PRICKLE2, SF3B4, SND1, LUZP1, MRPL9, RSL1D1, HEXIM1, BLZF1, SEPHS1, CYRIB, TMTC1, DNAAF5, TMPRSS4, VEZT, RNF4, C11orf58, SULT1B1, TNRC6B, GLYR1, SEPTIN6, CENPN, VPS50, OSTM1, DSC3,
LPCAT2, PLSCR1, M6PR, LITAF, CCNB2, STIL, TYW3, LARS2, PAQR4, PLAT, FUS, SUB1, NDUFC2, CCDC8, CDC45, PAF1, LIPH, ENO1, RPS27A, EWSR1, LARGE1, TMEM98, EZR, DKK1, RBM17,
ENOX1, SLC25A15, ITGA11, SYNE2, IGFBP3, POP5, ZC3H12C, CNN2, SGK1, IFI27, SLC44A1, PRR11, BEX2, TCEAL4, ALG1, CRYZ, EPB41L2, FAABTP, ACAA1, PEX2, TBCEL, TOMM5, HNRNPF, ITSN1, COMT,
MLLT1, GNAI3, HSPA1B, CACYBP, CMTR1, LAP3, SULF1, KIF18A, TRIM26, MRPL51, LOC102724428, NCAPG, WRAP53, IRS2, LTBP3, UGGT1, AURKB, DIAPH1, LAS1L, FLVCR2, PPP1R3C, DPP9, MYH13, CRLF1, GLI2,
SMAD7, RNF103-CHMP3, PALLD, LRP10, PHF5A, NDUFB10, DHX15, CMTM3, SLC25A44, PLXNB2, PARK7, TUFT1, COMMD2, ATP6V0E1, FBLIM1, GLIPR2, ANXA1, CLPTM1L, CSE1L, RNF26, PLIN4, LNPEP, R3HCC1L, STK36, EPS8,
CMC2, SREBF1, RUVBL2, RNF40, RAB27A, FAH, SLC26A2, NSD2, KIF4A, SMC4, USB1, SNRNP25, UMAD1, CHLSN, ADORA2B, UBB, ICMT, FGD4, DNMT1, LBR, POLE, CHSY1, CEP135, OIP5, ARHGEF7,
HSPA1A, SNX24, GYS1, SLC25A3, DDX23, SET, MN1, PPDPF, ERCC6, NHSL1, HSD17B10, YTHDC2, MARCHF4, ITGB1, NUAK1, UBASH3B, PRMT6, SEPTIN11, GALNT2, SYNPO2, PCDHA4, ILK, FNDC3A, SLC39A6, MCM4,
ZNF185, MRPL39, SCO2, PHF19, HPS5, RPL19, TCOF1, RAD54L, OXTR, MED22, OTUB1, DMD, ZC3HC1, RBM19, ASDURF, MINPP1, DHFR, OXGR1, TFRC, GOPC, ATIC, MSTO1, PSME3, ADGRE5, MOGAT2,
MSRB1, ENTPD7, LDHA, KLF5, TMEM87B, RBM12, CCND3, OCIAD1, ERCC6L, EPHA3, SRFBP1, ETHE1, NQO2, ANAPC15, YES1, TIMM17A, THBS1, HIVEP1, IFNAR1, ALDH1B1, KBTBD8, APBB2, SLIT3, NCAPH2, FANCI,
PYDC1, GSTM1, TMEM138, SP100, GPRC5B, CXCL1, PCGF5, RIC1, SLC2A1, GRIK5, ZC3H15, CPPED1, ZNF180, MRPL15, H2AX, NEK7, IFI44, MICB, ITGA4, DNAJC11, PHAX, C3, MBTPS2, POMP, DCLRE1A,
IL6ST, C1orf198, CYB5D1, DSG2, PMP22, PCBP1, STXBP6, FNDC3B, KIF21A, CENPF, TAGLN2, CCDC80, UBXN2B, CDH2, ULK4, HNRNPR, CDKN2C, PWWP3A, BAG3, DIS3L, STAT1, KIF15, GJA5, NRP1, PRPF19,
DDX18, ZC3HAV1, SULT1E1, PML, LMNB1, RRM2, DHX57, DOK4, ZNF593, CDT1, USP40, ARHGEF3, MMP19, RECQL, RHOBTB3, DIAPH3, AFG2A, COL16A1, SLIRP, CCDC34, EMC1, LRIG3, HMGB1, MCM10, BIRC5,
FSTL1, KLHL4, PCBP2, ACAD9, SCAMP5, ERI2, YBX1, SLC35F3, SPACA7, TMA7, PLS1, ZDHHC5, EXOSC10, DDA1, ARSK, SFXN2, ZNF326, L1TD1, IQGAP3, ATMIN, KIF22, CYP4V2, TIMM21, MPC2, ATG3,
CDC42SE1, CDCA7, TGFBR2, TSPAN8, NCAPH, KPNA2, ARHGDIB, SEMA3C, CIP2A, THEM4, RAD51AP1, PHB2, ASF1B, SON, MRTFA, FMR1, GTF3C4, PTPN1, RAD23B, GRAMD2B, SMARCA2, YWHAG, PCNX4, KIF18B, SRMS,
MCM8, MRPL47, PMEPA1, RAD51C, ST3GAL5, CPSF7, ANXA10, ANP32E, INVS, CCDC47, LAMP1, SEMA4F, BRI3BP, DNAJA1, SMC3, AGL, RPL9, ATP6V1H, AGPS, SCARB2, SACK1D, HROB, PDLIM3, MAEA, TUBB4B,
RPP25, HEG1, FAM91A1, GINS3, GPD2, CTSZ, GFUS, SELENOK, ECHDC2, COMMD8, SKIL, ADPGK, PRP4K, NSUN6, HNRNPAB, HS6ST1, MPRIP, FIGN, TYMS, SRSF2, ENOSF1, SPPL2A, FAM50B, SOX17, GTF3C6,
COL4A4, B3GALNT1, AP4E1, HMGB3, TOPBP1, ERI1, HNRNPH3, TRIO, CRNKL1, CITED4, LRRC58, PSD3, PCYT1A, DNA2, TWF1, PLOD2, MYL9, SZRD1, DTL, KPNB1, GDAP1, CEP78, TMCO1, RPL10A, CHEK1,
SLC7A1, TPBG, SHFL, HNRNPU, SLC25A21, ACTA2, STT3B, USP48, ARPC4-TTLL3, ATP5F1E, SKI, RPS20, ANKRD50, KANSL1, SPAG5, SAP30BP, SYNPO, NDUFB3, KIF20A, HIGD1A, SRSF10, ACTG1, NR2F1, PRKAA1, CDC20,
CTR9, RIGI, MDH1, ADAM19, BUB1, IFI6, DUT, ASH2L, RACGAP1, TPX2, CD200, ZDHHC17, NEDD9, SDSL, TUBB, UBE2N, FOXO3, SLC4A1AP, SPECC1, NF2, RPL7, EXTL1, SPAG1, MELK, TRAPPC10,
MORF4L2, ALYREF, FOXM1, CAP1, SWAP70, RAMACL, SLC35B1, PLXNA1, SHCBP1, TNFAIP6, LGR4, SGO2, MECOM, POLR2A, NFIX, TMED7, YWHAH, PPIB, EFNA5, HJURP, TOP2A, LRRC59, COBLL1, CAPNS1, MYL12B,
SALL3, CCT3, POLR3A, HNRNPA1, ITGB5, BICC1, ZW10, BDNF, MAML2, CREG1, NAP1L5, CENPO, MIER1, SLC38A1, DCBLD1, SLC30A1, PTN, PRAG1, POLR1B, PLRG1, RPL27, HNRNPUL1, NOTCH2, LOC102724560, HAPLN1,
NOLC1, PPP1R14A, CENPQ, NUCKS1, LIMS1, CKAP2, TCF19, EIF2A, RMI1, CALM1, RAN, NR3C1, RARA, SAMD9L, ARF6, TEDC1, CDC7, SUGT1, ZNF239, UTP3, TLR3, PCNA, PEBP1, TCP1, TDRD7,
MCM6, CFH, PER1, NFKBIB, MRTO4, RTEL1, CYB561A3, ZNF304, TBL1XR1, ALCAM, PDE12, TOM1L1, PTMA, ARF3, ATAD2, SVIP, CDCA8, HNRNPL, URB2, GALNT10, ARID3A, MAT2A, EDN1, PHB1, C5orf15,
HNRNPK, OLFML3, VANGL2, METTL13, SPDL1, OGFOD1, MAPRE3, DNER, PFN1, SLFNL1, UGCG, XTBD1, COXFA4, ADI1, GPR158, PRMT5, TTK, PHF14, HAND2, PSMD12, SEC11C, SLC22A5, ZNF300, ARMC8, EIF1AX,
TRIM14, COA7, F2RL1, CHAF1B, SRSF3, ZNF268, AGPAT2, KCNK6, SSR2, PNPT1, PIGK, ZFHX4, H2AC20, PSMC3, ANGPTL1, EMB, RSU1, PBX3, COMMD9, NCSTN, SRSF7, CANX, SNRPB, SNF8, DPP4,
CCL20, MOV10, FKBP5, EIF4A1, UMPS, POGLUT1, SSRP1, DDX28, CDCA2, PRPF38A, CLTA, CALHM5, FBXO32, ZC3H7A, GNB4, PPIA, DCPH1, KRABD1, PRADC1, ADD1, EIF2B1, NEBL, ITGBL1, TMSB4X, BPGM,
MRPL13, KSR1, POLA1, HNRNPD, ACTR2, PIK3R1, AMIGO2, MTRF1L, MED12, VTA1, SPANXN3, FBN1, TMEM156, TES, TM2D2, DRP2, RRAS2, DHX36, TRA2A, GRSF1, NUSAP1, MAPRE2, TIMELESS, TFDP1, OAS2,
PRDX3, TMT1A, OAS1, XAF1, MAOA, CENPU, IL17RA, UTP14A, CACNG8, PTPN9, HSPA9, SFPQ, ZFPM2, NUDT15, USP22, ADCY7, KIF23, CADM3, TRAPPC2L, ATP13A2, UBA52, HAT1, EPB41L1, GUCY1A2, VCAN,
CPEB4, CISD2, SELENOS, PTPRB, PSMD3, SPART, ITGB8, ERLIN1, CDCA3, CCDC18, YME1L1, KIRREL1, GBP1, CLIC4, CAMK4, PDE10A, KBTBD11, RPF1, RAD21, ADAM10, MFSD1, PCNT, FRMD6, RAPH1, IKBIP,
SCGB1D1, ABCA8, HNRNPDL, LARP4, ISOC1, PARP12, RAD54B, TTC12, F3, FANCD2, UBP1, NCAPD3, TSPAN14, NIFK, IFIT1, NOTCH2NLB, IL1RAP, TONSL, TIMM10, DIXDC1, FAM111A, SIRAL2, RRM1, CYCS, CELSR1,
CTNNB1, ZNFX1, CABLES1, MMGT1, H4C15, HSPD1, SPTBN1, NDC1, EIF5, NDUFB6, ADAMTS15, DNAJC9, CA12, FERRY3, FAM234B, MAPRE1, LEMD3, TLR4, CCDC66, TRIM58, GABBR2, ELOA, RPL6, NRCAM, ARHGAP11A,
VMA12, MAD2L1BP, HRAS, PSMD2, IFT46, SERPINH1, FAT1, GXYLT1, SLC7A5, WDR77, LCMT2, ADRM1, PRPF40A, SPC24, RTCA, MX2, FAM13B, SLC4A2, TULP4, ABCD3, SRPRB, C5orf46, C12orf43, BASP1, SEPTIN7,
EGFLAM, ATP5F1A, ZYX, CIAPIN1, EIF2S2, HDAC2, IMPA1, ATP6V1D, AZIN2, RBBP8, NRXN3, MEST, SPC25, MFAP2, RMDN3, RPS13, ADSL, RCAN2, ANXA6, RFC4, MYT1, APOL2, EDIL3, CLDN1, ABCE1,
FSTL3, ST6GAL2, BRCA2, TUBB3, EPDR1, IGF2R, PDGFRA, ANKRD52, POFUT1, NOP58, KCNQ3, UCHL3, EMC10, TRIM66, ITGAV, SH3D19, CACNA2D1, RELCH, JADE2, MCFD2, DDX56, SAMD9, POLE3, PSMD1, KARS1,
SUSD5, SLC7A2, H3-3B, PXMP2, APOBEC3A_B, KNL1, MESD, WDR4, ATAD3B, ABCC5, HMMR, WSB2, BRIX1, NFIB, PPT1, SKA1, PSMC5, SMC1A, LSM1, CCNA1, ZNF335, CCDC85A, GCSH, RBCK1, TAF13,
HMGN2, ERLIN2, MYH10, TM7SF3, ANKRD1, PIEZO2, DBF4, WDR41, PALM2AKAP2, VWA1, OTUD6B, CDH6, SF3B5, PEX3, DLG1, CDK14, VDR, GOLIM4, ART4, SNX3, RECK, POLD1, ANKLE2, GHITM, LRRC38,
DCN, UHRF1, TXNL1, NOP56, TIPARP, CDC25A, OAS3, TP53, COPS4, REXO4, SPRY1, ARL13B, PBK, SWI5, ATXN1L, RORA, JPT2, DENND2B, SLC4A3, C4orf46, SRSF1, ZNF175, RPSA, XPO6, SUV39H1,
TUBA1A, NEDD4, PVR, RBL1, SPTAN1, AOPEP, NOL11, ACTR3, FIRRM, PTGES3, BRMS1L, ILF2, RRBP1, SHMT1, TACC3, CENPB, SLC16A3, SLX9, HNRNPA0, PPP2R1A, BUB3, TP53I3, SNRPD2, PTGFRN, MASTL,
VBP1, ADAM9, KRT8, NCOA5, DEPDC7, PTX3, GLIPR1, GRWD1, GSTCD, PTGS1, TUBB2A, ITGB3BP, TMEM222, NCOR2, MIS18A, C1QTNF1, ZNF189, EBNA1BP2, VOPP1, MKI67, SNAI1, RPL41, IFITM3, LSG1, GADD45B,
RIC8A, JPT1, EBF3, ABCB8, PDGFC, RPS6KA4, SLC25A46, HSPBP1, ATP1A4, ERAP2, PARPBP, EMC7, EIF5AL1, IDE, ADAMTS6, DICER1, SSR3, WDR43, XXYLT1, NAT10, GLMN, USP7, POLR2L, SRGN, HNRNPC,
MFAP3, MPZL1, PLK1, LMNB2, GINS4, H2AZ1, ZNF462, LAMA2, CAPN1, SELENOT, DHX34, FSCN1, RCC1, TIPIN, ZHX1, DCLK1, YIPF5, MAGOHB, XBP1, ALDH16A1
